Set: Tirabrutinib (hydrochloride)_BT-474
Species: Homo sapiens
Database: Harmonizome dataset Tahoe Therapeutics Tahoe 100M Perturbation Atlas
Description: Tirabrutinib (hydrochloride) perturbation in BT-474 cell line (Tahoe Therapeutics)
Set type: drug perturbation
Association: gene-drug perturbation associations by differential expression of gene following drug perturbation
Measurement: gene expression by RNA-seq

Increased expression (100):
- FTH1 (ferritin heavy chain 1)
- NDRG1 (N-myc downstream regulated 1)
- ACSS2 (acyl-CoA synthetase short chain family member 2)
- VEGFA (vascular endothelial growth factor A)
- GRB10 (growth factor receptor bound protein 10)
- CEP250 (centrosomal protein 250)
- NCOA3 (nuclear receptor coactivator 3)
- FAM13A (family with sequence similarity 13 member A)
- TMEM123 (transmembrane protein 123)
- GNPDA1 (glucosamine-6-phosphate deaminase 1)
- P4HA1 (prolyl 4-hydroxylase subunit alpha 1)
- GBE1 (1,4-alpha-glucan branching enzyme 1)
- FBXL20 (F-box and leucine rich repeat protein 20)
- ZNF292 (zinc finger protein 292)
- TPD52 (tumor protein D52)
- ZMYND8 (zinc finger MYND-type containing 8)
- BNIP3L (BCL2 interacting protein 3 like)
- LASP1 (LIM and SH3 protein 1)
- ESYT2 (extended synaptotagmin 2)
- ERO1A (endoplasmic reticulum oxidoreductase 1 alpha)
- PDK3 (pyruvate dehydrogenase kinase 3)
- PRELID2 (PRELI domain containing 2)
- TOB1 (transducer of ERBB2, 1)
- ZBTB20 (zinc finger and BTB domain containing 20)
- KRT18 (keratin 18)
- FAM219A (family with sequence similarity 219 member A)
- AFF1 (ALF transcription elongation factor 1)
- ITPR1 (inositol 1,4,5-trisphosphate receptor type 1)
- HELZ (helicase with zinc finger)
- PLEC (plectin)
- SEC23A (SEC23 homolog A, COPII component)
- SLC22A23 (solute carrier family 22 member 23)
- SEMA4A (semaphorin 4A)
- HILPDA (hypoxia inducible lipid droplet associated)
- HOOK2 (hook microtubule tethering protein 2)
- SEC31A (SEC31 homolog A, COPII component)
- DSCAM (DS cell adhesion molecule)
- KDM5B (lysine demethylase 5B)
- RTN3 (reticulon 3)
- BBX (BBX high mobility group box domain containing)
- CCNY (cyclin Y)
- FAM168A (family with sequence similarity 168 member A)
- MIDEAS (mitotic deacetylase associated SANT domain protein)
- TSC22D2 (TSC22 domain family member 2)
- CLMN (calmin)
- GFPT1 (glutamine--fructose-6-phosphate transaminase 1)
- RAB6A (RAB6A, member RAS oncogene family)
- FDPS (farnesyl diphosphate synthase)
- YEATS2 (YEATS domain containing 2)
- PFKFB4 (6-phosphofructo-2-kinase/fructose-2,6-biphosphatase 4)
- ZNF395 (zinc finger protein 395)
- FOXO3 (forkhead box O3)
- TMEM165 (transmembrane protein 165)
- FCHSD2 (FCH and double SH3 domains 2)
- SETD5 (SET domain containing 5)
- SEC24A (SEC24 homolog A, COPII component)
- COPB1 (coat protein complex I subunit beta 1)
- SNX14 (sorting nexin 14)
- EEF2 (eukaryotic translation elongation factor 2)
- KMT2E (lysine methyltransferase 2E (inactive))
- KIF1A (kinesin family member 1A)
- SCARB1 (scavenger receptor class B member 1)
- ECT2 (epithelial cell transforming 2)
- GOLGA2 (golgin A2)
- ARFGEF3 (ARFGEF family member 3)
- RNF24 (ring finger protein 24)
- NUFIP2 (nuclear FMR1 interacting protein 2)
- TOP6BL (TOP6B like initiator of meiotic double strand breaks)
- INSIG1 (insulin induced gene 1)
- TMEM65 (transmembrane protein 65)
- KDM3A (lysine demethylase 3A)
- FOS (Fos proto-oncogene, AP-1 transcription factor subunit)
- AKAP9 (A-kinase anchoring protein 9)
- USP37 (ubiquitin specific peptidase 37)
- KDM7A (lysine demethylase 7A)
- LOC112694756 (uncharaterized LOC112694756)
- SREBF2 (sterol regulatory element binding transcription factor 2)
- ABHD3 (abhydrolase domain containing 3, phospholipase)
- PFKFB3 (6-phosphofructo-2-kinase/fructose-2,6-biphosphatase 3)
- ANLN (anillin, actin binding protein)
- RAD23B (RAD23 nucleotide excision repair protein B)
- RYBP (RING1 and YY1 binding protein)
- DNAJB1 (DnaJ heat shock protein family (Hsp40) member B1)
- SRP54 (signal recognition particle 54)
- PLEKHG4B (pleckstrin homology and RhoGEF domain containing G4B)
- DGKD (diacylglycerol kinase delta)
- BIRC3 (baculoviral IAP repeat containing 3)
- MIMS1 (mitochondrial inner membrane structural 1)
- SEC24D (SEC24 homolog D, COPII component)
- FLNA (filamin A)
- INSIG2 (insulin induced gene 2)
- PFKP (phosphofructokinase, platelet)
- SLC2A1 (solute carrier family 2 member 1)
- KIF16B (kinesin family member 16B)
- SPAG9 (sperm associated antigen 9)
- TTC3 (tetratricopeptide repeat domain 3)
- SCD (stearoyl-CoA desaturase)
- NCOR2 (nuclear receptor corepressor 2)
- TMEM39A (transmembrane protein 39A)
- PPME1 (protein phosphatase methylesterase 1)

Decreased expression (100):
- RPL23 (ribosomal protein L23)
- VMP1 (vacuole membrane protein 1)
- RPL19 (ribosomal protein L19)
- CDK12 (cyclin dependent kinase 12)
- PTMA (prothymosin alpha)
- HSP90AA1 (heat shock protein 90 alpha family class A member 1)
- THSD4 (thrombospondin type 1 domain containing 4)
- ACACA (acetyl-CoA carboxylase alpha)
- YWHAB (tyrosine 3-monooxygenase/tryptophan 5-monooxygenase activation protein beta)
- SRCIN1 (SRC kinase signaling inhibitor 1)
- ERBB2 (erb-b2 receptor tyrosine kinase 2)
- TRPS1 (transcriptional repressor GATA binding 1)
- UBC (ubiquitin C)
- CATSPERB (catsper channel auxiliary subunit beta)
- MT2A (metallothionein 2A)
- TMSB10 (thymosin beta 10)
- ABCC3 (ATP binding cassette subfamily C member 3)
- S100A9 (S100 calcium binding protein A9)
- EXT1 (exostosin glycosyltransferase 1)
- SLC38A1 (solute carrier family 38 member 1)
- NTN4 (netrin 4)
- NEDD4L (NEDD4 like E3 ubiquitin protein ligase)
- ITGA2 (integrin subunit alpha 2)
- S100A8 (S100 calcium binding protein A8)
- ANKRD36C (ankyrin repeat domain 36C)
- CTNND1 (catenin delta 1)
- PSMD3 (proteasome 26S subunit, non-ATPase 3)
- ASPH (aspartate beta-hydroxylase)
- OSMR (oncostatin M receptor)
- RIMS2 (regulating synaptic membrane exocytosis 2)
- RPS3 (ribosomal protein S3)
- PBX1 (PBX homeobox 1)
- PIK3R3 (phosphoinositide-3-kinase regulatory subunit 3)
- NRIP1 (nuclear receptor interacting protein 1)
- INPP4B (inositol polyphosphate-4-phosphatase type II B)
- PMEPA1 (prostate transmembrane protein, androgen induced 1)
- ENAH (ENAH actin regulator)
- PAWR (pro-apoptotic WT1 regulator)
- FNDC3A (fibronectin type III domain containing 3A)
- LOC102724023 (glutamine amidotransferase class 1 domain containing 3B)
- IGFBP5 (insulin like growth factor binding protein 5)
- SERPINB4 (serpin family B member 4)
- VCP (valosin containing protein)
- PTPRK (protein tyrosine phosphatase receptor type K)
- CEMIP (cell migration inducing hyaluronidase 1)
- SERPINA3 (serpin family A member 3)
- SERPINB3 (serpin family B member 3)
- SET (SET nuclear proto-oncogene)
- TRAPPC9 (trafficking protein particle complex subunit 9)
- MED13L (mediator complex subunit 13L)
- RARRES1 (retinoic acid receptor responder 1)
- ELOVL5 (ELOVL fatty acid elongase 5)
- ST3GAL1 (ST3 beta-galactoside alpha-2,3-sialyltransferase 1)
- PLCB1 (phospholipase C beta 1)
- ARID5B (AT-rich interaction domain 5B)
- DUSP16 (dual specificity phosphatase 16)
- ZFAND3 (zinc finger AN1-type containing 3)
- DDX5 (DEAD-box helicase 5)
- APP (amyloid beta precursor protein)
- BCAS3 (BCAS3 microtubule associated cell migration factor)
- CEMIP2 (cell migration inducing hyaluronidase 2)
- ACSL3 (acyl-CoA synthetase long chain family member 3)
- FNDC3B (fibronectin type III domain containing 3B)
- LGALS12 (galectin 12)
- PRRC2C (proline rich coiled-coil 2C)
- MLPH (melanophilin)
- SDC4 (syndecan 4)
- RPS27A (ribosomal protein S27a)
- EHMT1 (euchromatic histone lysine methyltransferase 1)
- DNAH14 (dynein axonemal heavy chain 14)
- RPS6KA3 (ribosomal protein S6 kinase A3)
- CDC42BPA (CDC42 binding protein kinase alpha)
- NUCKS1 (nuclear casein kinase and cyclin dependent kinase substrate 1)
- KAZN (kazrin, periplakin interacting protein)
- AHNAK (AHNAK nucleoprotein)
- CALM1 (calmodulin 1)
- SHANK2 (SH3 and multiple ankyrin repeat domains 2)
- DOCK5 (dedicator of cytokinesis 5)
- CDH15 (cadherin 15)
- RAB22A (RAB22A, member RAS oncogene family)
- SMYD3 (SET and MYND domain containing 3)
- STRBP (spermatid perinuclear RNA binding protein)
- PSMB3 (proteasome 20S subunit beta 3)
- TENM2 (teneurin transmembrane protein 2)
- SLC7A2 (solute carrier family 7 member 2)
- SFPQ (splicing factor proline and glutamine rich)
- INSR (insulin receptor)
- MLLT6 (MLLT6, PHD finger containing)
- ATP2B1 (ATPase plasma membrane Ca2+ transporting 1)
- TC2N (tandem C2 domains, nuclear)
- MYL12B (myosin light chain 12B)
- IMMP2L (inner mitochondrial membrane peptidase subunit 2)
- S100P (S100 calcium binding protein P)
- RPL35A (ribosomal protein L35a)
- MYL6 (myosin light chain 6)
- LUC7L3 (LUC7 like 3 pre-mRNA splicing factor)
- HSP90AB1 (heat shock protein 90 alpha family class B member 1)
- AREG (amphiregulin)
- MARCKS (myristoylated alanine rich protein kinase C substrate)
- IFI6 (interferon alpha inducible protein 6)
